Gene set: Erythromycin_MIA PaCa-2
Species: Homo sapiens
Database: Harmonizome dataset Tahoe Therapeutics Tahoe 100M Perturbation Atlas
Description: Erythromycin perturbation in MIA PaCa-2 cell line (Tahoe Therapeutics)
Set type: drug perturbation
Association: gene-drug perturbation associations by differential expression of gene following drug perturbation
Measurement: gene expression by RNA-seq

Increased expression (100):
GAPDH, MT2A, PTMA, RPS6, FTH1, RPS2, EIF1, RPS8, FTL, RPL12, UBE2C, RPL17-C18orf32, TNFRSF6B, RACK1, RPL36, PABPC1, RPL18, EGR1, PGAM4, NPM1, RPL4, RPS19, RPS14, EIF4H, EIF5B,
RPS12, GOLGA4, RPL21, PNN, EEF1A1, RPL5, RPS27, RPL9, MKI67, RPL26, MT1X, CAMLG, RPS17, RPS16, RPS23, GPX4, BHLHE40, PSMA7, RPL10A, RPL37A, RPS3, DHX40, RPL11, RPL27, RPL13A,
RPS7, HSPA8, BRD4, ARPC1B, RPL36A, SRRM1, ATF4, PFDN2, HDGF, BAZ2A, HADHA, NACA, RPL34, SNX3, TMA7, DSTN, MPHOSPH10, RPL35, RPL28, SSR3, PPIG, RPL6, NUCB2, ATP5F1E, RPL32,
CENPF, CSTB, RPL8, EEF1G, TUBA1B, TPI1, CD68, UQCRB, TMF1, BSDC1, SORBS3, EIF3I, PER1, DNAJC2, ITGB4, SERF2, WBP11, ARHGAP29, PRR13, DCAF7, NIFK, RPLP2, NKAP, IGFBP6, SLC25A5

Decreased expression (100):
- DST (dystonin)
- PSD3 (pleckstrin and Sec7 domain containing 3)
- CD44 (CD44 molecule (IN blood group))
- TP63 (tumor protein p63)
- VIM (vimentin)
- IMMP2L (inner mitochondrial membrane peptidase subunit 2)
- GBE1 (1,4-alpha-glucan branching enzyme 1)
- SCD (stearoyl-CoA desaturase)
- NFAT5 (nuclear factor of activated T cells 5)
- ITGB1 (integrin subunit beta 1)
- SEMA3A (semaphorin 3A)
- TMSB4X (thymosin beta 4 X-linked)
- ENO1 (enolase 1)
- CADM2 (cell adhesion molecule 2)
- ERO1A (endoplasmic reticulum oxidoreductase 1 alpha)
- STAT1 (signal transducer and activator of transcription 1)
- UBC (ubiquitin C)
- LDHA (lactate dehydrogenase A)
- HNRNPA2B1 (heterogeneous nuclear ribonucleoprotein A2/B1)
- HSPA5 (heat shock protein family A (Hsp70) member 5)
- APP (amyloid beta precursor protein)
- GPRC5A (G protein-coupled receptor class C group 5 member A)
- WARS1 (tryptophanyl-tRNA synthetase 1)
- PGK1 (phosphoglycerate kinase 1)
- HLA-B (major histocompatibility complex, class I, B)
- AHNAK (AHNAK nucleoprotein)
- FMNL2 (formin like 2)
- DPYD (dihydropyrimidine dehydrogenase)
- RNF213 (ring finger protein 213)
- PDE10A (phosphodiesterase 10A)
- SPAG9 (sperm associated antigen 9)
- IL1RAPL1 (interleukin 1 receptor accessory protein like 1)
- ARHGAP5 (Rho GTPase activating protein 5)
- TXNRD1 (thioredoxin reductase 1)
- USP34 (ubiquitin specific peptidase 34)
- EIF2AK2 (eukaryotic translation initiation factor 2 alpha kinase 2)
- HNRNPU (heterogeneous nuclear ribonucleoprotein U)
- AGAP1 (ArfGAP with GTPase domain, ankyrin repeat and PH domain 1)
- ZDHHC14 (zDHHC palmitoyltransferase 14)
- PTK2 (protein tyrosine kinase 2)
- CANX (calnexin)
- TSC22D1 (TSC22 domain family member 1)
- SERPINE1 (serpin family E member 1)
- HSP90B1 (heat shock protein 90 beta family member 1)
- ZMYND8 (zinc finger MYND-type containing 8)
- EEF2 (eukaryotic translation elongation factor 2)
- DNER (delta/notch like EGF repeat containing)
- PARP14 (poly(ADP-ribose) polymerase family member 14)
- SMG1 (SMG1 nonsense mediated mRNA decay associated PI3K related kinase)
- RIGI (RNA sensor RIG-I)
- MYOF (myoferlin)
- PRELID2 (PRELI domain containing 2)
- ZNF217 (zinc finger protein 217)
- ADAM10 (ADAM metallopeptidase domain 10)
- TNS3 (tensin 3)
- SLC4A7 (solute carrier family 4 member 7)
- IGF2BP3 (insulin like growth factor 2 mRNA binding protein 3)
- DYNC1H1 (dynein cytoplasmic 1 heavy chain 1)
- SOD2 (superoxide dismutase 2)
- P4HB (prolyl 4-hydroxylase subunit beta)
- BIRC3 (baculoviral IAP repeat containing 3)
- POTEF (POTE ankyrin domain family member F)
- KMT2E (lysine methyltransferase 2E (inactive))
- RAD51B (RAD51 paralog B)
- UAP1 (UDP-N-acetylglucosamine pyrophosphorylase 1)
- GNGT1 (G protein subunit gamma transducin 1)
- RERE (arginine-glutamic acid dipeptide repeats)
- DLG1 (discs large MAGUK scaffold protein 1)
- CSMD3 (CUB and Sushi multiple domains 3)
- HSPA9 (heat shock protein family A (Hsp70) member 9)
- USP9X (ubiquitin specific peptidase 9 X-linked)
- TBL1XR1 (TBL1X/Y related 1)
- EHBP1 (EH domain binding protein 1)
- PKM (pyruvate kinase M1/2)
- JMJD1C (jumonji domain containing 1C)
- PRKDC (protein kinase, DNA-activated, catalytic subunit)
- KDM4C (lysine demethylase 4C)
- TRIP12 (thyroid hormone receptor interactor 12)
- HDAC9 (histone deacetylase 9)
- HSP90AA1 (heat shock protein 90 alpha family class A member 1)
- TM4SF1 (transmembrane 4 L six family member 1)
- PTPN12 (protein tyrosine phosphatase non-receptor type 12)
- EXOC4 (exocyst complex component 4)
- APLP2 (amyloid beta precursor like protein 2)
- BIRC6 (baculoviral IAP repeat containing 6)
- RASSF8 (Ras association domain family member 8)
- ADGRG6 (adhesion G protein-coupled receptor G6)
- NPAS2 (neuronal PAS domain protein 2)
- EZR (ezrin)
- SEMA3C (semaphorin 3C)
- DDX60L (DExD/H-box 60 like)
- EFNA5 (ephrin A5)
- JUN (Jun proto-oncogene, AP-1 transcription factor subunit)
- GCLM (glutamate-cysteine ligase modifier subunit)
- BCAR3 (BCAR3 adaptor protein, NSP family member)
- EPHA4 (EPH receptor A4)
- ANKIB1 (ankyrin repeat and IBR domain containing 1)
- LRPPRC (leucine rich pentatricopeptide repeat containing)
- ERC1 (ELKS/RAB6-interacting/CAST family member 1)
- PIAS2 (protein inhibitor of activated STAT 2)
